# Cytarabine_MIA PaCa-2

Organism: Homo sapiens
Source: Harmonizome dataset Tahoe Therapeutics Tahoe 100M Perturbation Atlas
Set type: drug perturbation
Association: gene-drug perturbation associations by differential expression of gene following drug perturbation
Measurement: gene expression by RNA-seq

Cytarabine perturbation in MIA PaCa-2 cell line (Tahoe Therapeutics)

Increased expression (100):
EEF2, KTN1, ERRFI1, SET, GBE1, HSP90AB1, RPS12, GPRC5A, EREG, KMT2E, RPS2, DNAJC5, SLK, NPM1, BNIP3L, IGF2BP3, OGA, ADAM17, MINDY2, DST, XPO1, HSPD1, CSNK1A1, GOLGA4, PDIA6,
YEATS2, RPL37A, WDR43, ATP2B4, UACA, SLC4A7, SLC38A2, P4HA1, ARRDC3, FMNL2, TSC22D1, AKAP10, SERPINE1, GIGYF2, ZNF292, RAI1, HDGF, F2R, PTBP2, DOCK11, JMJD1C, NFAT5, CAPRIN2, SBF2, GPBP1,
BCAR3, ZNF148, ANKRD12, CLIP2, PGK1, RPS6, PLK2, KIAA1958, CDK19, NUP58, FAM13B, ESYT2, PRKRIP1, PDE8A, TPR, TOP2A, SBNO1, SQSTM1, PNISR, FOXJ3, SMG1, TXNIP, GYS1, TPM3, UBA6,
MBNL2, WSB1, SETD5, NGLY1, MKI67, HELZ, MLLT10, OPTN, WAC, SEC24A, BRWD1, RNF145, CEP170, ANKRD36, MYOF, RASAL2, LUC7L3, MNAT1, WWTR1, SRSF4, UBA2, TANC2, HADHA, TAF15, SEPTIN7

Decreased expression (100):
- HSPA5 (heat shock protein family A (Hsp70) member 5)
- TMSB10 (thymosin beta 10)
- HSP90B1 (heat shock protein 90 beta family member 1)
- MT2A (metallothionein 2A)
- SCD (stearoyl-CoA desaturase)
- LOC112694756 (uncharaterized LOC112694756)
- TP63 (tumor protein p63)
- FTL (ferritin light chain)
- TM4SF1 (transmembrane 4 L six family member 1)
- TPT1 (tumor protein, translationally-controlled 1)
- RPL35A (ribosomal protein L35a)
- MT1X (metallothionein 1X)
- PSD3 (pleckstrin and Sec7 domain containing 3)
- GAPDH (glyceraldehyde-3-phosphate dehydrogenase)
- HDLBP (high density lipoprotein binding protein)
- FTH1 (ferritin heavy chain 1)
- CANX (calnexin)
- APP (amyloid beta precursor protein)
- EGR1 (early growth response 1)
- RPS24 (ribosomal protein S24)
- CADM2 (cell adhesion molecule 2)
- TNS3 (tensin 3)
- WARS1 (tryptophanyl-tRNA synthetase 1)
- AHNAK (AHNAK nucleoprotein)
- DDX5 (DEAD-box helicase 5)
- RAB7A (RAB7A, member RAS oncogene family)
- CMIP (c-Maf inducing protein)
- YBX1 (Y-box binding protein 1)
- HNRNPA2B1 (heterogeneous nuclear ribonucleoprotein A2/B1)
- NPAS2 (neuronal PAS domain protein 2)
- H1-0 (H1.0 linker histone)
- SP100 (SP100 nuclear body protein)
- HMGA1 (high mobility group AT-hook 1)
- SPRY4 (sprouty RTK signaling antagonist 4)
- ZSWIM6 (zinc finger SWIM-type containing 6)
- RNF213 (ring finger protein 213)
- LDHA (lactate dehydrogenase A)
- POLR2A (RNA polymerase II subunit A)
- RPLP1 (ribosomal protein lateral stalk subunit P1)
- GNB1 (G protein subunit beta 1)
- IARS1 (isoleucyl-tRNA synthetase 1)
- EIF4A1 (eukaryotic translation initiation factor 4A1)
- IMMP2L (inner mitochondrial membrane peptidase subunit 2)
- TNFRSF10D (TNF receptor superfamily member 10d)
- INTS6 (integrator complex subunit 6)
- SLC25A36 (solute carrier family 25 member 36)
- ZDHHC14 (zDHHC palmitoyltransferase 14)
- CALR (calreticulin)
- BSG (basigin (Ok blood group))
- PRRC2B (proline rich coiled-coil 2B)
- VIM (vimentin)
- NFE2L2 (NFE2 like bZIP transcription factor 2)
- ARF1 (ARF GTPase 1)
- PLSCR1 (phospholipid scramblase 1)
- GARS1 (glycyl-tRNA synthetase 1)
- RPLP0 (ribosomal protein lateral stalk subunit P0)
- FUS (FUS DNA/RNA binding protein)
- RPS19 (ribosomal protein S19)
- ZBTB38 (zinc finger and BTB domain containing 38)
- HLA-B (major histocompatibility complex, class I, B)
- TIMP1 (TIMP metallopeptidase inhibitor 1)
- TFPI (tissue factor pathway inhibitor)
- TMSB4X (thymosin beta 4 X-linked)
- SMURF2 (SMAD specific E3 ubiquitin protein ligase 2)
- PDIA4 (protein disulfide isomerase family A member 4)
- DDX60L (DExD/H-box 60 like)
- IFRD1 (interferon related developmental regulator 1)
- HERPUD1 (homocysteine inducible ER protein with ubiquitin like domain 1)
- MYL12B (myosin light chain 12B)
- SEMA3C (semaphorin 3C)
- OSMR (oncostatin M receptor)
- SDCCAG8 (SHH signaling and ciliogenesis regulator SDCCAG8)
- GNAS (GNAS complex locus)
- SKP1 (S-phase kinase associated protein 1)
- KDM3A (lysine demethylase 3A)
- DPYD (dihydropyrimidine dehydrogenase)
- MAP1LC3B (microtubule associated protein 1 light chain 3 beta)
- HELZ2 (helicase with zinc finger 2)
- KDM4B (lysine demethylase 4B)
- TFRC (transferrin receptor)
- CD55 (CD55 molecule (Cromer blood group))
- ZNF217 (zinc finger protein 217)
- PPP1R10 (protein phosphatase 1 regulatory subunit 10)
- RPS4X (ribosomal protein S4 X-linked)
- SHC1 (SHC adaptor protein 1)
- TSC22D2 (TSC22 domain family member 2)
- MCTP1 (multiple C2 and transmembrane domain containing 1)
- ASNS (asparagine synthetase (glutamine-hydrolyzing))
- ERO1A (endoplasmic reticulum oxidoreductase 1 alpha)
- ARHGAP5 (Rho GTPase activating protein 5)
- VDAC1 (voltage dependent anion channel 1)
- SPDYA (speedy/RINGO cell cycle regulator family member A)
- AGO2 (argonaute RISC catalytic component 2)
- HMGB1 (high mobility group box 1)
- PTPN12 (protein tyrosine phosphatase non-receptor type 12)
- BICD1 (BICD cargo adaptor 1)
- SEMA3A (semaphorin 3A)
- COTL1 (coactosin like F-actin binding protein 1)
- LARP4B (La ribonucleoprotein 4B)
- UAP1 (UDP-N-acetylglucosamine pyrophosphorylase 1)
